Set: LJP005 SKBR3 3H-WH-4-025-0.12
Species: Homo sapiens
Database: Enrichr library LINCS L1000 Chem Pert
Set type: genes differentially expressed after treatment with a drug or compound
Resource: https://clue.io/

Up-regulated or higher (20):
CADM1, CBR3, CCND1, CHGB, EI24, EIF5A, FABP7, FKBP1A, KYNU, LAPTM4B, LGALS3BP, MSX1, MYC, PDZD2, PTPRN2, RNF24, SCG2, SNAP25, TMEM164, XIST

Down-regulated or lower (46):
- AGTR1 (angiotensin II receptor type 1)
- CCN2 (cellular communication network factor 2)
- CCNG2 (cyclin G2)
- CD24 (CD24 molecule)
- CDK14 (cyclin dependent kinase 14)
- CDKN1B (cyclin dependent kinase inhibitor 1B)
- CFB (complement factor B)
- CFD (complement factor D)
- CLIC2 (CLIC family member 2)
- COL14A1 (collagen type XIV alpha 1 chain)
- CYP4B1 (cytochrome P450 family 4 subfamily B member 1)
- DAB2 (DAB adaptor protein 2)
- DCK (deoxycytidine kinase)
- DCN (decorin)
- DDX3Y (DEAD-box helicase 3 Y-linked)
- DEPTOR (DEP domain containing MTOR interacting protein)
- DNAJB9 (DnaJ heat shock protein family (Hsp40) member B9)
- DSE (dermatan sulfate epimerase)
- DUSP1 (dual specificity phosphatase 1)
- EIF1AY (eukaryotic translation initiation factor 1A Y-linked)
- ENPP2 (ectonucleotide pyrophosphatase/phosphodiesterase 2)
- FHL1 (four and a half LIM domains 1)
- FKBP11 (FKBP prolyl isomerase 11)
- FZD2 (frizzled class receptor 2)
- GPATCH8 (G-patch domain containing 8)
- GREM1 (gremlin 1, DAN family BMP antagonist)
- IL7R (interleukin 7 receptor)
- MCUB (mitochondrial calcium uniporter dominant negative subunit beta)
- MET (MET proto-oncogene, receptor tyrosine kinase)
- MICB (MHC class I polypeptide-related sequence B)
- MYLK (myosin light chain kinase)
- NXN (nucleoredoxin)
- PALLD (palladin, cytoskeletal associated protein)
- PXDN (peroxidasin)
- RARRES2 (retinoic acid receptor responder 2)
- SFRP1 (secreted frizzled related protein 1)
- SLC16A7 (solute carrier family 16 member 7)
- SPARC (secreted protein acidic and cysteine rich)
- SPINK1 (serine peptidase inhibitor Kazal type 1)
- STC2 (stanniocalcin 2)
- TCF4 (transcription factor 4)
- TST (thiosulfate sulfurtransferase)
- VAMP8 (vesicle associated membrane protein 8)
- ZBTB18 (zinc finger and BTB domain containing 18)
- ZFPM2 (zinc finger protein, FOG family member 2)
- ZHX2 (zinc fingers and homeoboxes 2)
